# BRD-K08389897

Organism: Homo sapiens
Source: Harmonizome dataset LINCS L1000 CMAP Chemical Perturbation Consensus Signatures
Set type: small molecule perturbation
Association: gene-small molecule associations by differential expression of gene following small molecule perturbation
Measurement: gene expression by L1000 assay

Increased expression (319):
SEM1, COMMD9, NR1H2, ZNRD2, GP9, MSC, TAF6L, CFP, GAMT, PDHX, GADD45B, C22orf31, ACOT8, MRPL11, ABO, RARA, BPHL, S1PR4, CLDN11, CBX2, ERI3, CYB561, DOK2, FARS2, MRPL2,
MRPS18A, SLC35H1, CRYGC, TNNC2, OXT, SREBF1, PLEKHJ1, ASIC2, G6PC3, ZNF467, RAB40C, MYH13, NMUR1, PLA2G6, USP9Y, MTNR1B, KLHDC3, GSDMD, APOA4, RPS6KB2, POU5F1B, ATN1, CTAG2, SCARB1, FRS3,
PRPH2, DTNB, DOC2B, COG4, SLC9A3, PREP, GRAP2, ACTN3, MAL, MAP3K12, DKK2, TMEM132A, LDB1, PDCD1, MYOZ1, GRAP, KANSL3, STMN3, WDR41, LPO, SOCS3, AAAS, ALG12, DHX58, DUSP22,
ACVRL1, MECR, FFAR3, RBPJL, NDOR1, ADGRB2, CBARP, GADD45G, TNNT1, SPAG7, MXD3, EBI3, LMO1, HAPLN2, PLCB2, CHPF, SNCG, NCDN, LPAL2, MYL6B, ST3GAL2, TNNC1, MGMT, MEIS1, MLLT1,
TMEM131L, ADISSP, PTPRU, RBFOX1, PYGM, DDR1, PRSS12, PTPRCAP, PRKACA, PCDH1, PKD2L1, SIGIRR, SEMA6B, OSM, TRPV4, F2RL2, FANCE, HEYL, HOXA6, FOXB1, MBL1P, HMGCL, BCL2L10, TNNI2, OSBPL9,
ANGPTL8, POLDIP2, LENEP, DNAJB5, ADGRL1, PMS2P4, MAG, FBN1, MYL11, ONECUT1, CR1, DAGLA, EEF1AKMT2, H1-1, PLEKHH3, UROS, SAMD4B, HCN2, OSGEP, ADGRE1, TPM3, FUT1, TNNT3, STK11, SH3TC1,
LAGE3, CAPN10, SLC6A7, TNFRSF8, DCAF15, CAVIN2, PML, SNN, TNFRSF1B, DUSP21, MYL5, PITX3, EDN2, DOT1L, ACTA1, LSM12, UPB1, MRPL41, ZFPL1, RBMS3, KCNG2, TNNI1, CYP2D7, TREH, SLC13A4,
PRR15L, COL8A1, HIC1, ZNF544, SPIDR, GJA8, BFSP2, TOP6BL, PECR, LMX1B, PYY2, FBXL18, MTSS2, RTN2, SSBP3, REEP5, PPDPF, PSTPIP1, KLHL1, SLC5A5, SBNO2, POLR3C, TAF1C, MUC16, WNT7A,
CHRNB2, ARTN, AMBRA1, NTS, EIF1AY, SSTR1, TTLL1, DEFA6, SLC25A23, EVX1, IQSEC3, CDX4, MXD4, CAMK2G, PTGIR, NINJ1, TTTY15, GRIK5, GRTP1, ETV4, FRMD1, GALK1, PLPPR4, APBB3, PCIF1,
ERBB3, MAP4K2, TRMT2A, LILRA1, ALX4, PLEKHO1, LILRP2, RWDD2B, MYH4, AQP5, TPGS2, ZFHX3, SELENOW, MOSPD3, IL16, DNASE2, FOXH1, DKKL1, CLEC2B, IKBKG, NEFM, NOS1, MYOT, CD48, ARHGAP4,
LIMK2, KCNQ4, FGF18, PCDHA3, LLGL1, AVPR1B, DNAL4, CCNE1, EMILIN2, ARFRP1, GET3, PCDHB6, ST20, VEGFB, BCAS3, CDC14A, CD79B, ABCD1, BFSP1, PLD2, CELP, RAD23A, CEND1, PEPD, NREP,
SSX3, STK17B, CAMK4, POLR2E, NEK3, GNRH2, ABCB8, PRR4, ISOC2, SLC35C1, SOD3, ARL6IP4, DNASE1L1, GFRA3, FDXR, GAS8-AS1, SESN1, HADHA, MYCNOS, ADAMTS13, MRPL17, ZNRF4, AGER, MRPL22, ZDHHC24,
URM1, PPP6R2, MYH3, CYP1A1, MICU1, CAPN5, ZYX, COPS7B, ZBTB7B, KDELR1, ANKZF1, CBR1, B4GALT7, PSMD4, PRPF31, ERF, EDC3, DDX50, STON1

Decreased expression (237):
GOSR1, ZNF180, DUSP4, MATCAP2, DIP2C, ARHGEF12, ZNF112, ZSCAN32, GRIA2, GPM6B, RRN3, SIRT7, ZNF107, ZBTB43, ST8SIA1, CDCP1, SOCS6, APPL1, ZCCHC4, ZFX, ZNF117, FCHSD2, CD84, ZNF274, PAPPA2,
SPP1, MED17, RBM41, FZD1, IKBKB, SLTM, BPGM, TGFA, PHF8, LYN, BAG5, SLC5A4, SLC39A14, SFMBT1, CROCCP3, RASA2, HDAC4, CISH, TEAD1, ITPR1, BMI1, ZNF43, IQCK, RNF128, PGK1,
LPIN2, STAM, PPP1R3C, RALGAPB, ZBTB40, MS4A5, ACO1, ZNF510, JAG1, ZNF484, ZNF506, DDAH1, ZNF529, IRS1, TAS2R1, PLCXD1, MAGI2, NLGN1, ZNF143, PHYH, CALCOCO2, PER3, GNE, LRP2BP, ITGAM,
CEP290, ZNF432, SLC16A6, RNPS1, GDAP2, EGLN1, WDFY3, CMPK1, SALL1, ZNF287, TMF1, GGA2, MFAP3L, ZNF84, DDX10, ZKSCAN5, HERC3, SRPK2, ZNF227, WEE1, RINT1, TXNRD1, NCKAP1, TMEM51, CYLC1,
PCNX4, TAS2R4, RHOA, NME1, CCDC15, TVP23B, RBBP6, TRIP11, GSPT1, C10orf88, CTAGE1, BAHCC1, POLQ, APC, RFPL3, PARP8, GCC1, TEX15, ZNF177, EIF1AX, EPM2A, RPGRIP1L, RAB27A, RPAP2, ZNF764,
NEK4, USP47, TPMT, TRIM9, ZFP30, PCDH9, IL17RB, PLAC1, TOM1L1, PSD3, RAB3GAP1, CCDC30, USP20, GSTM4, RAB7A, ZNF34, PROZ, E2F3, MARK3, PTPRE, KIF5C, CADPS2, TRAF6, SH3GL2, CCDC82,
ZNF623, BAMBI, G6PC2, H2BC12, MAN2B1, CERS6, FANCI, GAN, SLC25A37, PLOD2, LRP2, COL8A2, EPS8, QSOX1, LHFPL2, IL13RA1, GPM6A, DDX27, PRKACG, PPP1R12B, MCF2L, STAM2, CCDC93, NGLY1, PAPOLA,
SEC24B, CEP43, FAM3C, OLR1, SEPTIN10, FUBP3, ITCH, BCAN, SWAP70, FAT1, THBD, RUNX1, REN, ZNF468, DNAJC16, TRAF3, ZNF45, RPS25, NEK11, LOC155060, GRAMD4, CNR2, MMP13, KIF24, SHANK2,
TCN1, ABCC3, ANKRD17, MCM9, UBQLN2, VLDLR, TM9SF2, ANO1, LIG4, HEXIM1, MTCL1, TENT5A, TOP1, DDX3X, RNF216, MAP2K1, UNC50, ELAPOR1, CROCCP2, FMOD, SIPA1L1, MYBL1, ZNF302, DCAF13, ARIH2,
FAM204A, ZNF14, ZFP37, NFATC1, COQ7, GM2A, SOX9, HS3ST1, RMC1, ALDH8A1, ZNF492, NAV2
